Gene set: SCNN1A knockdown 96h HEPG2
Species: Homo sapiens
Database: Enrichr library L1000 Kinase and GPCR Perturbations
Set type: genes differentially expressed after knockdown, knockout, mutation or overexpression of the named gene
Resource: https://clue.io/

Up-regulated or higher (300):
MTCL2, MAU2, HLA-DOA, RBPJL, PAX3, NAB2, PSG2, RNASEL, AGO4, ZNF133, ZNF574, ANGEL2, EFCAB6, CRLF2, TGS1, RBM48, RNF2, EPB41L5, ELK4, OPRD1, P2RY4, CALCR, EPM2A, NRF1, PRR14L,
POLR2J4, N4BP2L1, GPATCH2L, TBL1XR1, LINC02249, ESS2, ZNF518A, C1orf21, ATF7, LAP3, MON2, ADCY9, DENND4A, TEX41, PHIP, TAPBP, CCDC71, CENPQ, GJC2, DSTYK, ZBTB44, SEC14L4, RASGRF1, C14ORF56, ZNF79,
FAM106A, ZNF770, RREB1, PTPN1, GOLGA2P5, PCDHGA9, KIAA0319, MOCS1, MECP2, ZNF224, EYA3, DMPK, LINC00652, ACAP2, PCDHA3, GPATCH4, EGF, ZNF767P, KCTD13, HLA-DRB6, HLA-DMA, MMP25, RAG2, PRDM10, GALR1,
ALMS1, QSER1, ELP6, CUL3, ZNF473, EDRF1, PCDHA5, FGFR2, PHF20L1, ZNF324, TAF2, TAF1C, SLC15A1, IKBKB, VRK3, MICOS10P1, ZNF324B, NPAS3, DLX6, LRCH3, WDR45, LINC00574, PRAMEF10, STX6, MGAT3,
HCFC1, ZIC4, KEAP1, PRP4K, KLHL28, DIDO1, COL4A3, KIAA1614, PLOD3, GPR50, SLC35A2, CDK13, OR2J2, LOC389906, L3MBTL1, HCN4, WNT16, TTLL5, DNASE1, RNF17, NIT1, ABCD4, KMT2A, PHF8, KSR1,
TBC1D29P, DNAH2, RBM26, HECW1, ZBTB7A, CLCNKB, BAZ2A, TAF4B, HOXA10, NUBP1, PAK6, NENF, IL25, TADA2A, UBE2B, STYK1, MTNR1B, ASAP1-IT1, NFKB2, JRK, TONSL, CDX4, IZUMO4, NOS1, RORB,
LPAL2, MOCS3, NPC1, OR7C1, KIR3DL1, SPIN2A, BTBD18, GPR45, B3GALT5, ZNF500, CDC14A, PCDHGB6, CPLANE2, PDX1, POLM, DCLK2, MBTD1, RSF1, APAF1, ATG2B, PNLIPRP1, MRPL13, BTRC, MAPKBP1, HESX1,
BTNL3, RABEP2, ZBTB22, RAB7A, UBE3A, PAX8, ZDHHC17, CIITA, DUSP11, VEZF1, GLP1R, OR5I1, OSBPL10, LTF, SP2, SLC2A4, KRT83, CCDC40, OR12D2, FAM76A, ZNF174, RNF122, EMSY, YY2, ZNF225,
RAB33B, RHPN1-AS1, NPFF, TRPV5, CXCR5, XCR1, RGS12, RUNX2, TUT4, SPATA2, MORC3, ZBTB48, EXTL3, TCF3, LOC729164, WDR5B, CEP250, ERICH1, KREMEN2, RGS6, EDA, PKDREJ, SCAI, SNX29, KIR3DL3,
DPY19L4, SMIM2, ARSD, FLJ20712, ZSCAN2, SPRED2, ELK1, GMEB2, KCNA10, SART3, ZNF277, SLC9A8, GPR27, TRGV5, PAPPA2, KCNA4, ACKR5, MAP3K7, CIB2, ZKSCAN4, FAM215A, AQP6, CPSF4, HOXA3, ITSN2,
PCDHGA11, SLC6A5, KIR2DL1, CCT8L2, LMAN1L, POU6F1, CHRNA10, CREBBP, YIF1B, ATG10, TAAR2, E2F1, ZNF221, POFUT2, OR7C2, SEMA7A, ARHGEF7, PHKG2, DRICH1, SIKE1, ONECUT1, TERT, KIR2DL3, FBXW10B, YIPF4,
MOK, RNF185, SP100, ZNF75D, ADPRH, VAC14, DOC2A, ZBTB3, GPLD1, LAMB4, ST3GAL4, ARVCF, MED14, TECTA, IFNA6, F2RL3, PPIP5K1, CEP152, NPAT, FKBP4, TP53I11, ZNF460, SCAND2P, PIAS1, KIR2DS1

Down-regulated or lower (300):
AARS1, ABCF2, ABCG4, ACADVL, ACTL7B, AIFM1, AIMP1, AIMP2, AKAP4, ALDH1B1, AMELX, ANAPC13, ANKS1B, ANTXR1, AP1G2, ARHGAP1, ARHGEF12, ASIC3, ATP13A2, ATP2B3, ATP5F1A, BAIAP2, BARX2, BCKDK, BTD,
BUB1, C22orf46P, CACNA1B, CASZ1, CBLN1, CCDC57, CCT5, CDCA3, CDK1, CEP131, CHIA, CHMP4A, CHRD, CINP, CLUH, CNGB3, CNNM1, COPB2, COX10, CPLX2, CRADD, CRX, CRYBG2, CSN1S1, CSTF2,
CXXC1, CYLC1, CYLC2, CYP2W1, DECR1, DEF6, DEFB126, DEPDC1, DESI1, DHX15, DHX34, DMAC2L, DPYSL4, DRG2, DTNB, DXO, ECH1, EEF1A1, EFCAB11, ELAVL1, ELL2, ELP4, EPB41L1, EPRS1, EVL,
FAIM2, FAM110D, FASTK, FASTKD1, FGF17, FH, FHIP2B, FHIT, FLJ22184, FNDC8, FUS, GALR2, GEMIN4, GEMIN6, GFI1B, GGA1, GIPR, GJA9, GNAO1, GNPDA1, GPD2, GPR25, GPS1, GPX5, GRIK5,
GRK3, GRK6, GTF2A2, GTF2E2, HAND2, HEATR3, HMMR, HNF1A, HNRNPA3P1, HOXC13, HSPB1, HTR6, HTR7P1, IFNA2, IFNB1, IGH, IL17A, INTS1, IPO4, IPPK, IRGC, KDELR2, KIAA0586, KIAA0930, KIF1C,
KIFC3, KLF17P1, KRT3, KRT37, LAMTOR2, LARP7, LDHC, LILRA1, LILRA3, LILRB3, LMAN2, LOC100287590, LOC440792, LOC644450, LUZP2, LY6G6E, LYPLA2P1, MAFK, MAPK7, MARS1, MBD2, METTL13, MFAP3, MFNG, MLL4,
MROH9, MRPS12, MRPS14, MTG1, MYBBP1A, MYH15, MYL7, NAA80, NCBP1, NDUFA7, NDUFAF3, NDUFB4, NDUFS2, NDUFS6, NEDD8, NEU2, NF2, NIPSNAP1, NKX6-1, NMT1, NOAZFP, NOC4L, NOP56, NRG1, NT5M,
NUDT2, NUP93, OBSCN, OR1F2P, OXLD1, P3H3, PBRM1, PCBD1, PCDHB11, PCDHB12, PCNA, PCSK6, PCYT1B, PDCD6IP, PDE3A, PDGFB, PDK1, PELP1, PFDN6, PFN1, PGK2, PGS1, PIGO, PLCB2, PLCH1,
PLEKHG6, PMVK, POLR2A, POU4F2, PPAN, PPIA, PPIC, PPP1R7, PRDM16, PRDM8, PRKAR1B, PRM1, PRMT7, PSMB5, PTGES2, PTPN6, PTTG3P, PYCR1, RAB1A, RANBP17, RECQL4, RPL23AP53, RPL24, RPL3, RPL32,
RPL39, RPL41, RPL7A, RPLP0, RPN1, RPS12, RPS14P3, RPS18, RPS19, RPS23, RPS29, RPS6, RRM2, RRP1B, RRP7A, RRP9, RSU1, SCAMP2, SCNN1D, SDHB, SFT2D2, SGSH, SHANK2, SIL1, SIRT5,
SLC22A17, SLC25A11, SLC6A2, SLCO1A2, SMG6, SMYD5, SNTG2, SOCS6, SORBS1, SOX30, SPACA1, SPECC1L, SRP72, SRSF1, STMN1, STMN4, STX4, TAF6, TBC1D12, TBCD, TBL2, TBX1, TESMIN, TFDP1, TIMM10,
TIMM44, TMC7, TMEM208, TMEM214, TMSB10, TNK2, TNNI3K, TOP3A, TPMT, TRAV8-3, TXN2, TXNL4A, UBASH3A, ULK2, UNC93A, UQCR10, USP21, USP22, VARS1, VPS53, WDR55, ZBP1, ZCWPW1, ZNF484, ZZEF1
